Organism: Mus musculus
Source: Enrichr library HDSigDB Mouse 2021
Set type: gene signatures collected for Huntington's disease research
Resource: https://www.hdinhd.org/

Genes (139):
Abca1, Acss3, Adam12, Adamts15, Adgrb3, Agmo, Ahcyl2, Alcam, Apc, Apod, App, Arid5b, Arl15, Arnt2, Atad2b, Atp1b1, Auts2, Bclaf1, Bicc1, Bmp6, Braf, Cadm2, Celf1, Cemip, Cfhr4,
Chrm3, Cpeb3, Cped1, Crebbp, Csmd3, Ctnna2, Dapk1, Dhx36, Dip2c, Dlg2, Dock5, Edil3, Efna5, Enpp2, Ext1, Eya1, Fam193a, Fbxl7, Fcho2, Fhit, Fkbp5, Flrt2, Foxp1, Foxp2, Galnt17,
Gatad2b, Gnas, Gpatch8, Gpc6, Gpm6a, Grid2, Hnrnpr, Hspa8, Kansl1, Kcnd2, Kcnk2, Kmt2c, Lama2, Ldb2, Lpar1, Lrmda, Lrp1b, Lsamp, Macf1, Magi2, Mbd5, Mdga2, Mertk, Mgat4c, Mical3,
Mitf, Msi2, Mycbp2, Naaladl2, Nav3, Nbea, Nckap1, Ncoa1, Nfat5, Nfia, Nkain2, Nrxn1, Pam, Pard3, Pawr, Pbx1, Pcca, Pcdh7, Pcdh9, Pcm1, Pdgfd, Pdgfra, Pdzrn3, Pla2g4a, Plcb4,
Plpp3, Ppp2r3a, Prkca, Ptgds, Ptprd, Rab2a, Ralyl, Ranbp3l, Rbfox2, Rgs7bp, Robo1, Rock1, Rtn3, Sdk1, Sema5a, Setbp1, Sgcd, Sgcz, Sipa1l1, Slc1a3, Slc24a3, Slc38a2, Slc4a10, Slc7a11, Smarca2,
Sned1, Ssh2, Stk39, Tenm2, Tenm3, Tpk1, Trpm3, Tshz2, Ttr, Ube2e2, Ust, Vps13b, Zbtb16, Zfhx4

Gene list: Genes Up-Regulated In Mural Cells Of R6/2 Vs WT PMID32681824
Study: PMID:32681824
